# LDN-57444

Organism: Homo sapiens
Source: Enrichr library LINCS L1000 Chem Pert Consensus Sigs
Set type: genes differentially expressed after treatment with a drug or compound
Resource: https://maayanlab.cloud/sigcom-lincs/#/Download

Up-regulated or higher (246):
IFI16, NR2F1, TGIF1, SINHCAF, COL6A1, PFKL, ADD3, GPM6B, TICAM1, CH25H, RAB13, MX2, ISG20, MAB21L2, C1QBP, BRD8, YBX3, IMPDH2, LGALS4, DUSP4, RESF1, OAS2, CCR2, SCG2, CD52,
IFI30, OAS1, RGS5, EIF3D, IFIT2, IFIT3, RSAD2, HNRNPA3, SF3B4, TXNDC9, KLF2, CRIP1, BEX1, GNL3, POLG2, ARRB2, FGB, IFI44, PILRB, LAT2, PDZK1IP1, F12, FLNA, MTMR11, CLDN7,
RTP4, HMMR, IFI6, FGG, NPM3, APOB, SPARCL1, CAMLG, IFIH1, HAMP, RBM47, MYD88, CCT2, CXADR, SAMD9, ALDH5A1, NUSAP1, LGALS9, DSP, HTR2B, HMGCS1, PDLIM1, NEFM, MDK, IRF9,
HMGA1, APOBEC3G, EPCAM, SOX4, S100A14, BCHE, TYMP, DOK5, CD53, RGS10, CPS1, TFF1, SPON2, MXI1, IFIT5, KRT8, LGALS1, ERBB4, ANXA4, FUS, CASP7, USP18, CLPX, IFIT1, CD93,
EXOSC4, ALDH1A2, OGN, DNAJC2, TUBB2B, NPY, DDAH2, THEMIS2, PNMA2, HOXC6, DEFB1, MVP, HERC5, CD99, TP53, CLDN4, ISG15, HERC6, TWNK, HOPX, STAT6, AQP3, LBP, RASSF2, COL1A1,
PUS7, DDX60, MARCKSL1, G3BP1, MX1, MSX1, VAMP1, TCEA2, ETNPPL, ESR1, C7, FAM13B, IFI44L, FAM131A, PDLIM2, TMCO6, OAS3, RGS4, CYBA, CLU, CRABP2, FGA, PDCD4, RAB25, CFD,
IFI35, SERINC5, LTB, FABP7, LAP3, NFIB, ADA, ELF3, SETD6, SPINK1, PLAAT4, TM4SF4, HDAC6, PROM1, LRIG1, R3HDM4, MYCL, SLC35E3, PUF60, TUBA1A, IGFBP2, IRF8, HOXB2, TSPAN8, PADI2,
TNFAIP6, KIF5C, CDO1, HARS2, HSPD1, CXCL8, ANXA6, JUND, XAF1, C1RL, TMEM255A, CLDN3, MAGEA3, HOXB6, TPM2, IRF7, TRIM14, BLNK, DES, ASCL1, OASL, UNG, ABLIM1, TNC, NRN1,
MGP, EHF, ERBB3, CX3CR1, CHI3L1, LMO2, MXRA7, MAGEA12, SRI, GAL, EIF5A, ST14, NDRG2, SLC2A5, VTCN1, TRIM9, RHOB, SALL2, TACSTD2, HLA-B, SFRP4, DIMT1, PRPF40A, RRAGD, HEY1,
CPT1A, NMI, SLC5A6, ADH1B, CCNB1IP1, LGALS3, TUBB3, TNFRSF1A, ID4, TMEM50A, ATP1A2, NOLC1, F13A1, MAGEA6, SPON1, CAMK2N1, CFB, HDGF, GABRP, FRAT2, SYNM

Down-regulated or lower (247):
OPN3, TAGLN, PHKB, FHOD3, STXBP6, GALNT14, DIP2C, NAV3, FST, PFN2, LRBA, SMCO4, EGFR, MYCBP2, ANO10, IRX5, ACTN1, PKP4, PREPL, VEGFC, BBX, PHTF2, KAZN, PLAT, ACSL3,
FXYD3, SLC46A3, PARM1, DHCR24, CPVL, PENK, COMMD3, P3H2, FAT1, CITED2, BASP1, TPBG, AOC1, SORBS2, SYNE1, AMIGO2, COL2A1, NEDD4, HDDC2, CXCL9, GALE, FUCA1, SPATS2L, PIP4K2A, LEPROT,
MCOLN1, GALNT2, MT1H, VCAM1, PPP3CA, MAST2, EPS8, MDFIC, PTPRK, BTBD3, NECTIN3, PTPRG, GCNT1, TNFRSF11B, CPD, ACACA, MALL, NXN, GPC1, MFAP5, MSRB2, NID2, EHBP1, NRCAM, LIMA1,
SULF1, MYO1B, SYNE2, ADK, CAV1, ALCAM, SERPINA1, YAP1, FOSB, AKR1C2, MAP4K4, TMEM135, FN1, RHOBTB3, ME1, LTBP2, COL4A1, KIF5B, TP63, CA4, RPS6KA2, DPYD, MBNL2, FZD6, ADAM10,
VPS28, ASCC3, YME1L1, TIMM17B, CCND3, ITFG1, HACD1, SLC38A6, DST, OSBPL10, COL4A2, DENND1B, DDAH1, APBB2, EXT2, PLOD2, CADPS2, PICALM, HSPG2, MT1F, TSPAN3, INPP4B, PDGFC, SLC4A4, PTER,
MNAT1, RAB38, PGM1, MBNL1, TSC22D3, CA2, TNS3, SLC7A11, FUT8, RXRA, ADCY1, GPATCH2, SMYD3, PLCB4, RAP1GDS1, TIMP3, ACO1, ANKRD10, GPR87, TULP4, VPS13B, PLAAT3, CACNA2D2, PCCB, HMGN3,
NCOA2, ITM2A, ATF6, NNMT, DPM3, CDCP1, IGF2R, APP, S100A2, ALOX15B, ADARB1, TNFSF4, SCD, RCAN1, GPHN, EPHX1, CHN2, TIMM9, COX17, CASP2, AKR1B1, CXCL13, DLG1, PCSK6, STAM,
MSRA, IGF2BP2, UXS1, MITF, RTL8C, MYO1D, ATAD2, PUDP, MAP1A, EPHB2, SORT1, MET, ADCY9, APOC1, AKR1C1, USP13, KRT6A, VLDLR, SLC31A2, WWC3, TSPAN4, PTK2, CASK, CD320, MPRIP,
GALC, KRT10, OXCT1, CAV2, MT1E, MUC5B, DLK1, EPYC, PHACTR2, CHAC1, MAP7, INHBA, DLC1, TCN1, AKR1C3, RIT1, S100A9, ANXA3, MT1M, EGR1, PPP2R5E, EFEMP1, LGALS8, MYO10, LIMCH1,
OLFML2A, SLC12A8, SLC25A46, HADH, DNAJC15, RGS16, RAD51C, MLLT3, CSTA, TOX, SCARB1, SLCO4A1, SCNN1A, KRT17, THBS1, HMGA2, RSU1, CADM1, MLPH, CHD9, DDX10, ADGRF5
